Organism: Homo sapiens
Source: Enrichr library LINCS L1000 Chem Pert
Set type: genes differentially expressed after treatment with a drug or compound
Resource: https://clue.io/

Up-regulated or higher (35):
ADAMTS1 AHNAK2 ATP2B1 BTG1 COL4A5 CYCS FAM107A H3-3B HOXA5 IL6 IRS2 KANK2 KDM5D KLF4 MAP7 MFAP4 MOK OLFM1 PBX3 PCM1 PENK PRAF2 RBM15B RHOF RUNX3
SIK3 SKAP2 STAT1 TGFBR3 TGM2 TNFAIP3 TRBC1 TSPYL5 XPO7 ZNF331

Down-regulated or lower (73):
- AMIGO2 (adhesion molecule with Ig like domain 2)
- DNAJA3 (DnaJ heat shock protein family (Hsp40) member A3)
- NEAT1 (nuclear paraspeckle assembly transcript 1)
- COL3A1 (collagen type III alpha 1 chain)
- TM9SF3 (transmembrane 9 superfamily member 3)
- SFTPB (surfactant protein B)
- TAGLN2 (transgelin 2)
- ENO1 (enolase 1)
- HPRT1 (hypoxanthine phosphoribosyltransferase 1)
- APOBEC3G (apolipoprotein B mRNA editing enzyme catalytic subunit 3G)
- ID4 (inhibitor of DNA binding 4)
- SERPINA3 (serpin family A member 3)
- SHB (SH2 domain containing adaptor protein B)
- EDN1 (endothelin 1)
- EZR (ezrin)
- XIST (X inactive specific transcript)
- IL13RA2 (interleukin 13 receptor subunit alpha 2)
- SULT1C2 (sulfotransferase family 1C member 2)
- LGALS4 (galectin 4)
- LPAR6 (lysophosphatidic acid receptor 6)
- MGP (matrix Gla protein)
- S100A2 (S100 calcium binding protein A2)
- NDP (norrin cystine knot growth factor NDP)
- TFAP2B (transcription factor AP-2 beta)
- NEDD9 (neural precursor cell expressed, developmentally down-regulated 9)
- KRT5 (keratin 5)
- TPM4 (tropomyosin 4)
- F5 (coagulation factor V)
- DDAH1 (dimethylarginine dimethylaminohydrolase 1)
- KRT14 (keratin 14)
- C6orf62 (chromosome 6 open reading frame 62)
- SOX9 (SRY-box transcription factor 9)
- SDC1 (syndecan 1)
- SFTPA2 (surfactant protein A2)
- SNAP25 (synaptosome associated protein 25)
- PIGB (phosphatidylinositol glycan anchor biosynthesis class B)
- TKT (transketolase)
- BLNK (B cell linker)
- MT1X (metallothionein 1X)
- CALM3 (calmodulin 3)
- ID1 (inhibitor of DNA binding 1)
- MMP7 (matrix metallopeptidase 7)
- TMEM45A (transmembrane protein 45A)
- VSNL1 (visinin like 1)
- RAD23B (RAD23 nucleotide excision repair protein B)
- PTN (pleiotrophin)
- COL5A2 (collagen type V alpha 2 chain)
- CEACAM6 (CEA cell adhesion molecule 6)
- DPYSL3 (dihydropyrimidinase like 3)
- COL1A2 (collagen type I alpha 2 chain)
- AZGP1 (alpha-2-glycoprotein 1, zinc-binding)
- PLS3 (plastin 3)
- HACD3 (3-hydroxyacyl-CoA dehydratase 3)
- DKK1 (dickkopf Wnt signaling pathway inhibitor 1)
- PKP2 (plakophilin 2)
- HOPX (HOP homeobox)
- SPRR3 (small proline rich protein 3)
- CTSH (cathepsin H)
- TPST2 (tyrosylprotein sulfotransferase 2)
- TACSTD2 (tumor associated calcium signal transducer 2)
- SYT1 (synaptotagmin 1)
- CFI (complement factor I)
- IFI6 (interferon alpha inducible protein 6)
- SPARC (secreted protein acidic and cysteine rich)
- TMT1A (thiol methyltransferase 1A)
- BGN (biglycan)
- YWHAE (tyrosine 3-monooxygenase/tryptophan 5-monooxygenase activation protein epsilon)
- IGFBP7 (insulin like growth factor binding protein 7)
- EGFR (epidermal growth factor receptor)
- CAV1 (caveolin 1)
- DCN (decorin)
- RGS5 (regulator of G protein signaling 5)
- ABAT (4-aminobutyrate aminotransferase)

Gene set: LJP009 PC3 24H-XMD-1499-0.12
